15-delta prostaglandin J2-5228
Homo sapiens, Harmonizome dataset CMAP Signatures of Differentially Expressed Genes for Small Molecules

Set type: small molecule perturbation
Association: gene-small molecule associations by differential expression of gene following small molecule perturbation
Measurement: gene expression by microarray

Increased expression (100):
VLDLR GABARAPL1 PCYT1A TRIM16 NPR3 DSTYK ARHGAP45 ABHD4 ARTN DNAJB4 HBEGF ME1 BTRC NDRG1 ORAI2 CBR3 TTC38 AKR1C3 FBXW4P1 PPP5C UCHL1 ETS2 IL6R CSRP2 STYK1
HSPA6 IGLJ3 NME5 ATF3 LIMK1 RB1CC1 RIT1 ABHD3 BIN1 OSGIN1 GADD45A CDKAL1 AKR1B1 TES MIR22HG FADS2 ABCC3 IL15RA PI4K2A HPN RARRES2 INHBE SLC7A11 SLC48A1 TXNRD1
MAN1A2 GCLM IDS C8orf44 POFUT1 MAFG P2RY6 MLLT11 AKR1C1 HSPA1A ZNF783 ABCB6 CYP4F11 AKR1C2 PIK3CD RNF125 CTSZ AKR1B10 MAP2K5 NUPR1 RIOK3 GPX2 TUBA4A HMOX1 PMAIP1
IFNW1 NMT1 ADM FECH ZNF226 APOBEC3A FOSL1 SQSTM1 FGFR1 TSPAN9 PLCD1 PLEKHF1 PLXNA3 SLC16A4 GPR143 SCG2 DIP2C FXR2 TTLL7 MAP1B CREM MBNL2 CRY2 CPEB1 PLD1

Decreased expression (100):
MTHFD2L, ZNF639, CENPO, IL4R, ZNF571, SLC6A14, HDAC5, CHST12, SLIT2, KCNK15, INF2, A4GALT, GSTT4, RNF43, FAM30A, FBXO31, ATAD3A, IDI2-AS1, CORO1A, STARD5, RAD54L2, CLCN6, NPTX1, E2F8, TMEM121,
IMPDH1, SELENOP, IFI6, PRMT7, CLSPN, RIN2, GPR19, SREBF1, IFIT1, RHPN1-AS1, ALDH1A3, MVP, CHPF, ZBTB44, RAB3A, MXD3, SGCG, SLC68A1, BMP4, SUN2, TMEM132A, H2BC4, FAM131A, ITGA3, ZNF747,
HERC5, LIME1, KIFC1, TMEM212, BACE1, CPTP, H2AC14, NOL12, EEF2KMT, KAZALD1, NAA80, KIF13B, ZNF205, SMR3A, ARRB1, TMC5, KANSL1L, TUBA3C, PRELID3A, HNRNPA3P1, RCBTB2, FAM110B, OVGP1, IRF2BP1, RGS19,
GUCY1B2, STARD13, TCHH, ZNF551, MAP3K1, BCL11B, NCAM2, LOC257152, FUZ, TRIM45, SLC16A10, SLC41A3, PPP1R3C, LY6G6C, TSSC4, LHPP, FCHO1, CYP26A1, TRMT2A, PLD2, CTDSP1, B3GALT4, CCDC9, RWDD2A, ARSB
